Organism: Homo sapiens
Source: Enrichr library LINCS L1000 Chem Pert
Set type: genes differentially expressed after treatment with a drug or compound
Resource: https://clue.io/

Up-regulated or higher (13):
- AMDHD2 (amidohydrolase domain containing 2)
- CCND2 (cyclin D2)
- ATF1 (activating transcription factor 1)
- FASTKD2 (FASTK mitochondrial RNA regulator 2)
- GJB3 (gap junction protein beta 3)
- PPP2R5D (protein phosphatase 2 regulatory subunit B'delta)
- ANK2 (ankyrin 2)
- CLEC16A (C-type lectin domain containing 16A)
- NRXN3 (neurexin 3)
- SMYD3 (SET and MYND domain containing 3)
- BAHCC1 (BAH domain and coiled-coil containing 1)
- WASHC3 (WASH complex subunit 3)
- CD7 (CD7 molecule)

Down-regulated or lower (6):
APC2 GRN HCN2 NKAPD1 PHGDH RAI14

Gene set: CPC001 PC3 24H-lawsone-10.0
